Gene list: Carvedilol
Species: Homo sapiens
Database: Harmonizome dataset DeepCoverMOA Drug Mechanisms of Action
Description: A member of the class of carbazoles that is an adrenergic antagonist with non-selective beta- and alpha-1 receptor blocking properties which helps in the management of congestive heart failure. (Chemical Entities of Biological Interest Ontology, CHEBI_3441)
Link: https://pubchem.ncbi.nlm.nih.gov/compound/2585
Set type: drug perturbation
Association: gene-small molecule associations by differential expression of gene following small molecule perturbation
Measurement: protein expression by mass spectrometry

High expression (99):
- APOB (apolipoprotein B)
- FDFT1 (farnesyl-diphosphate farnesyltransferase 1)
- HMGCS1 (3-hydroxy-3-methylglutaryl-CoA synthase 1)
- HMGCR (3-hydroxy-3-methylglutaryl-CoA reductase)
- PCSK9 (proprotein convertase subtilisin/kexin type 9)
- FGFBP1 (fibroblast growth factor binding protein 1)
- TSPAN3 (tetraspanin 3)
- MSMO1 (methylsterol monooxygenase 1)
- SCD (stearoyl-CoA desaturase)
- ABHD2 (abhydrolase domain containing 2, acylglycerol lipase)
- IDI1 (isopentenyl-diphosphate delta isomerase 1)
- SQLE (squalene epoxidase)
- AZGP1 (alpha-2-glycoprotein 1, zinc-binding)
- TNNC2 (troponin C2, fast skeletal type)
- CYP51A1 (cytochrome P450 family 51 subfamily A member 1)
- LPIN1 (lipin 1)
- TMEM59 (transmembrane protein 59)
- DHCR7 (7-dehydrocholesterol reductase)
- NDFIP2 (Nedd4 family interacting protein 2)
- MVK (mevalonate kinase)
- NDFIP1 (Nedd4 family interacting protein 1)
- LDLR (low density lipoprotein receptor)
- PAH (phenylalanine hydroxylase)
- FADS1 (fatty acid desaturase 1)
- LAPTM4A (lysosomal protein transmembrane 4 alpha)
- LSS (lanosterol synthase)
- ELOVL6 (ELOVL fatty acid elongase 6)
- PAIP2 (poly(A) binding protein interacting protein 2)
- NBR1 (NBR1 autophagy cargo receptor)
- CD63 (CD63 molecule)
- RWDD1 (RWD domain containing 1)
- PTMS (parathymosin)
- NCOA4 (nuclear receptor coactivator 4)
- SC5D (sterol-C5-desaturase)
- HSD17B7 (hydroxysteroid 17-beta dehydrogenase 7)
- DHCR24 (24-dehydrocholesterol reductase)
- RNF145 (ring finger protein 145)
- GTF2A1 (general transcription factor IIA subunit 1)
- SCARB1 (scavenger receptor class B member 1)
- DHRS2 (dehydrogenase/reductase 2)
- PTP4A1 (protein tyrosine phosphatase 4A1)
- PTP4A2 (protein tyrosine phosphatase 4A2)
- ERG28 (ergosterol biosynthesis 28 homolog)
- TAX1BP1 (Tax1 binding protein 1)
- BID (BH3 interacting domain death agonist)
- MVD (mevalonate diphosphate decarboxylase)
- ACSS2 (acyl-CoA synthetase short chain family member 2)
- ITM2B (integral membrane protein 2B)
- RCN2 (reticulocalbin 2)
- CYP1A1 (cytochrome P450 family 1 subfamily A member 1)
- PTMA (prothymosin alpha)
- ACAT2 (acetyl-CoA acetyltransferase 2)
- ZNF428 (zinc finger protein 428)
- SREBF2 (sterol regulatory element binding transcription factor 2)
- DLG1 (discs large MAGUK scaffold protein 1)
- ALDH1A1 (aldehyde dehydrogenase 1 family member A1)
- ITM2C (integral membrane protein 2C)
- RNF13 (ring finger protein 13)
- PTTG1IP (PTTG1 interacting protein)
- LRP10 (LDL receptor related protein 10)
- MYL3 (myosin light chain 3)
- TSR2 (TSR2 ribosome maturation factor)
- FAR1 (fatty acyl-CoA reductase 1)
- TIMM23 (translocase of inner mitochondrial membrane 23)
- PLPP2 (phospholipid phosphatase 2)
- FASN (fatty acid synthase)
- TM7SF2 (transmembrane 7 superfamily member 2)
- CLNS1A (chloride nucleotide-sensitive channel 1A)
- MARCKS (myristoylated alanine rich protein kinase C substrate)
- NDUFA11 (NADH:ubiquinone oxidoreductase subunit A11)
- PRELID1 (PRELI domain containing 1)
- UBE2H (ubiquitin conjugating enzyme E2 H)
- MICA (MHC class I polypeptide-related sequence A)
- CD81 (CD81 molecule)
- GINM1 (glycosylated integral membrane protein 1)
- GNE (glucosamine (UDP-N-acetyl)-2-epimerase/N-acetylmannosamine kinase)
- CYP24A1 (cytochrome P450 family 24 subfamily A member 1)
- MICOS10 (mitochondrial contact site and cristae organizing system subunit 10)
- SYNE1 (spectrin repeat containing nuclear envelope protein 1)
- PBXIP1 (PBX homeobox interacting protein 1)
- MPV17L2 (MPV17 mitochondrial inner membrane protein like 2)
- ARL2BP (ARF like GTPase 2 binding protein)
- MCL1 (MCL1 apoptosis regulator, BCL2 family member)
- TRIM2 (tripartite motif containing 2)
- TNFSF9 (TNF superfamily member 9)
- TMEM128 (transmembrane protein 128)
- NSDHL (NAD(P) dependent 3-beta-hydroxysteroid dehydrogenase NSDHL)
- HYKK (hydroxylysine kinase)
- FDPS (farnesyl diphosphate synthase)
- TLR9 (toll like receptor 9)
- ANP32A (acidic nuclear phosphoprotein 32 family member A)
- PCYT2 (phosphate cytidylyltransferase 2, ethanolamine)
- SLC49A4 (solute carrier family 49 member 4)
- TLE1 (TLE family member 1, transcriptional corepressor)
- RTN4R (reticulon 4 receptor)
- TPM4 (tropomyosin 4)
- GSTT2 (glutathione S-transferase theta 2 (gene/pseudogene))
- MEGF9 (multiple EGF like domains 9)
- BSDC1 (BSD domain containing 1)

Low expression (99):
- GREB1 (growth regulating estrogen receptor binding 1)
- NIPA2 (NIPA magnesium transporter 2)
- ZKSCAN2 (zinc finger with KRAB and SCAN domains 2)
- ZNF225 (zinc finger protein 225)
- KCNK5 (potassium two pore domain channel subfamily K member 5)
- ASAH1 (N-acylsphingosine amidohydrolase 1)
- NOS3 (nitric oxide synthase 3)
- BPNT2 (3'(2'), 5'-bisphosphate nucleotidase 2)
- ANKRD24 (ankyrin repeat domain 24)
- PPTC7 (protein phosphatase targeting COQ7)
- BET1L (Bet1 golgi vesicular membrane trafficking protein like)
- CFAP57 (cilia and flagella associated protein 57)
- ENTPD2 (ectonucleoside triphosphate diphosphohydrolase 2)
- PLIN2 (perilipin 2)
- SBSN (suprabasin)
- LYRM1 (LYR motif containing 1)
- NFYA (nuclear transcription factor Y subunit alpha)
- CUX2 (cut like homeobox 2)
- NPDC1 (neural proliferation, differentiation and control 1)
- ESPN (espin)
- INAVA (innate immunity activator)
- ZNF302 (zinc finger protein 302)
- FUBP1 (far upstream element binding protein 1)
- SDHAF3 (succinate dehydrogenase complex assembly factor 3)
- NSUN3 (NOP2/Sun RNA methyltransferase 3)
- NAAA (N-acylethanolamine acid amidase)
- NFKBIE (NFKB inhibitor epsilon)
- ZFHX2 (zinc finger homeobox 2)
- PPT1 (palmitoyl-protein thioesterase 1)
- IDUA (alpha-L-iduronidase)
- ROBO3 (roundabout guidance receptor 3)
- ZNF766 (zinc finger protein 766)
- OSTF1 (osteoclast stimulating factor 1)
- DNAH5 (dynein axonemal heavy chain 5)
- PRDX1 (peroxiredoxin 1)
- ANKLE1 (ankyrin repeat and LEM domain containing 1)
- GRK5 (G protein-coupled receptor kinase 5)
- JUN (Jun proto-oncogene, AP-1 transcription factor subunit)
- ARSK (arylsulfatase family member K)
- MCEE (methylmalonyl-CoA epimerase)
- VCPKMT (valosin containing protein lysine methyltransferase)
- RSAD1 (radical S-adenosyl methionine domain containing 1)
- VGF (VGF nerve growth factor inducible)
- SLC44A2 (solute carrier family 44 member 2 (CTL2 blood group))
- C1QTNF3 (C1q and TNF related 3)
- PPP1R14C (protein phosphatase 1 regulatory inhibitor subunit 14C)
- TAX1BP3 (Tax1 binding protein 3)
- ALKBH1 (alkB homolog 1, histone H2A dioxygenase)
- DNAH6 (dynein axonemal heavy chain 6)
- TBCA (tubulin folding cofactor A)
- COQ4 (coenzyme Q4)
- YDJC (YdjC chitooligosaccharide deacetylase homolog)
- DNLZ (DNL-type zinc finger)
- NDUFAF3 (NADH:ubiquinone oxidoreductase complex assembly factor 3)
- ST6GALNAC4 (ST6 N-acetylgalactosaminide alpha-2,6-sialyltransferase 4)
- FKBP1A (FKBP prolyl isomerase 1A)
- MMAA (metabolism of cobalamin associated A)
- CREBZF (CREB/ATF bZIP transcription factor)
- VHL (von Hippel-Lindau tumor suppressor)
- COMMD2 (COMM domain containing 2)
- ARG2 (arginase 2)
- TXNL4B (thioredoxin like 4B)
- HNRNPU (heterogeneous nuclear ribonucleoprotein U)
- DES (desmin)
- ZNF431 (zinc finger protein 431)
- VWA3B (von Willebrand factor A domain containing 3B)
- ZNF320 (zinc finger protein 320)
- SRXN1 (sulfiredoxin 1)
- MALSU1 (mitochondrial assembly of ribosomal large subunit 1)
- CHCHD1 (coiled-coil-helix-coiled-coil-helix domain containing 1)
- MT1E (metallothionein 1E)
- TRMT112 (tRNA methyltransferase activator subunit 11-2)
- KAZN (kazrin, periplakin interacting protein)
- COX10 (cytochrome c oxidase assembly factor heme A:farnesyltransferase COX10)
- RCHY1 (ring finger and CHY zinc finger domain containing 1)
- MAP2K5 (mitogen-activated protein kinase kinase 5)
- SDF4 (stromal cell derived factor 4)
- SLC41A2 (solute carrier family 41 member 2)
- HSH2D (hematopoietic SH2 domain containing)
- PDE4B (phosphodiesterase 4B)
- SF3B4 (splicing factor 3b subunit 4)
- TMPO (thymopoietin)
- PUSL1 (pseudouridine synthase like 1)
- WDR73 (WD repeat domain 73)
- MT2A (metallothionein 2A)
- CETN2 (centrin 2)
- NAGS (N-acetylglutamate synthase)
- SMIM19 (small integral membrane protein 19)
- ACIN1 (apoptotic chromatin condensation inducer 1)
- PARK7 (Parkinsonism associated deglycase)
- CDON (cell adhesion associated, oncogene regulated)
- GUCD1 (guanylyl cyclase domain containing 1)
- TNFAIP1 (TNF alpha induced protein 1)
- FASTKD3 (FASTK mitochondrial RNA regulator 3)
- MTRF1L (mitochondrial translation release factor 1 like)
- RPS12 (ribosomal protein S12)
- CAPRIN2 (caprin family member 2)
- TOP1MT (DNA topoisomerase I mitochondrial)
- ALDOA (aldolase, fructose-bisphosphate A)
